Organism: Homo sapiens
Source: Harmonizome dataset Tahoe Therapeutics Tahoe 100M Perturbation Atlas
Set type: drug perturbation
Association: gene-drug perturbation associations by differential expression of gene following drug perturbation
Measurement: gene expression by RNA-seq

Increased expression (100):
FNDC3B, MYH9, CEP250, HNRNPA2B1, HIVEP2, CRIM1, ZSWIM6, HSP90AB1, SMAD3, DSCAM, DST, ABTB2, NONO, CPNE1, SMYD3, HNRNPU, TRIO, BIRC3, EEF2, TNIP1, SET, ANKRD11, AGAP1, MGAT5, INTS6,
GBE1, NFAT5, POTEF, PKM, MSN, MPRIP, YWHAE, HSPA8, FLNA, NUMA1, STEAP3, PJA2, MED13L, FMNL2, SRRM2, ASAP2, ACTN1, YBX3, PALM2AKAP2, SPTBN1, PABPC1, SF3B1, NIBAN2, OGA, MACF1,
RANBP2, CSNK1A1, HNRNPH1, HNRNPA1, YWHAZ, SHB, SLC6A6, CD59, RPL3, FUS, YWHAG, GPRC5A, NFE2L2, HSP90AA1, MTR, PPP1R15A, UBE2H, NDRG1, SEPTIN9, PRKCA, BICD1, HUWE1, UBR4, NPM1, PICALM,
KDM4B, CXCL8, ANKRD36, EPB41L2, DNAJC5, LMO7, AFF4, ZNF638, SEPTIN2, TBC1D5, VMP1, GIGYF2, PRRC2C, PPP6R3, WNK1, OGT, DDX39B, EXT1, FAM168A, UACA, CALR, DYNC1H1, DARS1, BHLHE40, SIK3

Decreased expression (100):
- GAPDH (glyceraldehyde-3-phosphate dehydrogenase)
- VIM (vimentin)
- TMSB10 (thymosin beta 10)
- TPT1 (tumor protein, translationally-controlled 1)
- ZC3HAV1 (zinc finger CCCH-type containing, antiviral 1)
- ERC2 (ELKS/RAB6-interacting/CAST family member 2)
- TM4SF1 (transmembrane 4 L six family member 1)
- PNRC1 (proline rich nuclear receptor coactivator 1)
- PHLDB2 (pleckstrin homology like domain family B member 2)
- SCD (stearoyl-CoA desaturase)
- FTH1 (ferritin heavy chain 1)
- MBD5 (methyl-CpG binding domain protein 5)
- BTG1 (BTG anti-proliferation factor 1)
- NT5E (5'-nucleotidase ecto)
- TAS2R14 (taste 2 receptor member 14)
- NALCN (sodium leak channel, non-selective)
- SRGAP1 (SLIT-ROBO Rho GTPase activating protein 1)
- NUCKS1 (nuclear casein kinase and cyclin dependent kinase substrate 1)
- MAP3K5 (mitogen-activated protein kinase kinase kinase 5)
- HSP90B1 (heat shock protein 90 beta family member 1)
- GPC6 (glypican 6)
- TPM4 (tropomyosin 4)
- COPB1 (coat protein complex I subunit beta 1)
- BASP1 (brain abundant membrane attached signal protein 1)
- SEPTIN7 (septin 7)
- GCC2 (GRIP and coiled-coil domain containing 2)
- MAP1B (microtubule associated protein 1B)
- RAB1A (RAB1A, member RAS oncogene family)
- RPL34 (ribosomal protein L34)
- S100A10 (S100 calcium binding protein A10)
- IRF2BP2 (interferon regulatory factor 2 binding protein 2)
- DERA (deoxyribose-phosphate aldolase)
- TRPC4AP (transient receptor potential cation channel subfamily C member 4 associated protein)
- GLCCI1 (glucocorticoid induced 1)
- IFIH1 (interferon induced with helicase C domain 1)
- FBXL2 (F-box and leucine rich repeat protein 2)
- DYNLRB1 (dynein light chain roadblock-type 1)
- RPLP1 (ribosomal protein lateral stalk subunit P1)
- LCORL (ligand dependent nuclear receptor corepressor like)
- NEMF (nuclear export mediator factor)
- PDCD6IP (programmed cell death 6 interacting protein)
- TMEM123 (transmembrane protein 123)
- UBB (ubiquitin B)
- PHACTR4 (phosphatase and actin regulator 4)
- RPL12 (ribosomal protein L12)
- GOSR1 (golgi SNAP receptor complex member 1)
- NIPBL (NIPBL cohesin loading factor)
- EFNA5 (ephrin A5)
- ACTG1 (actin gamma 1)
- IGF2 (insulin like growth factor 2)
- RIGI (RNA sensor RIG-I)
- YWHAB (tyrosine 3-monooxygenase/tryptophan 5-monooxygenase activation protein beta)
- RPL30 (ribosomal protein L30)
- TP53 (tumor protein p53)
- ITGB1 (integrin subunit beta 1)
- ANKRD12 (ankyrin repeat domain 12)
- MARCHF7 (membrane associated ring-CH-type finger 7)
- TAF1D (TATA-box binding protein associated factor, RNA polymerase I subunit D)
- ZNF721 (zinc finger protein 721)
- ENOSF1 (enolase superfamily member 1)
- CD55 (CD55 molecule (Cromer blood group))
- SLC35F3 (solute carrier family 35 member F3)
- RAB3GAP1 (RAB3 GTPase activating protein catalytic subunit 1)
- ZFR (zinc finger RNA binding protein)
- CCNI (cyclin I)
- MIS18BP1 (MIS18 binding protein 1)
- CNOT2 (CCR4-NOT transcription complex subunit 2)
- CAV1 (caveolin 1)
- HMGB1 (high mobility group box 1)
- MTDH (metadherin)
- IFIT2 (interferon induced protein with tetratricopeptide repeats 2)
- LDLR (low density lipoprotein receptor)
- RAI14 (retinoic acid induced 14)
- ESF1 (ESF1 nucleolar pre-rRNA processing protein)
- PAPOLA (poly(A) polymerase alpha)
- REV3L (REV3 like, DNA directed polymerase zeta catalytic subunit)
- HSPA5 (heat shock protein family A (Hsp70) member 5)
- PARP4 (poly(ADP-ribose) polymerase family member 4)
- IER3 (immediate early response 3)
- ZBTB20 (zinc finger and BTB domain containing 20)
- ANKRD28 (ankyrin repeat domain 28)
- OSMR (oncostatin M receptor)
- PRH1 (proline rich protein HaeIII subfamily 1)
- LMAN1 (lectin, mannose binding 1)
- FCHO2 (FCH and mu domain containing endocytic adaptor 2)
- ANKHD1 (ankyrin repeat and KH domain containing 1)
- TMEM263 (transmembrane protein 263)
- HMGA2 (high mobility group AT-hook 2)
- WSB1 (WD repeat and SOCS box containing 1)
- ERBIN (erbb2 interacting protein)
- BIRC2 (baculoviral IAP repeat containing 2)
- RFX7 (regulatory factor X7)
- FSCN1 (fascin actin-bundling protein 1)
- LDHA (lactate dehydrogenase A)
- FKBP10 (FKBP prolyl isomerase 10)
- FAF2 (Fas associated factor family member 2)
- LARP1 (La ribonucleoprotein 1, translational regulator)
- TPST1 (tyrosylprotein sulfotransferase 1)
- ANKRD37 (ankyrin repeat domain 37)
- FGD6 (FYVE, RhoGEF and PH domain containing 6)

Gene set: DTP3_SW 1271
DTP3 perturbation in SW 1271 cell line (Tahoe Therapeutics)
